Organism: Homo sapiens
Source: Harmonizome dataset LINCS L1000 CMAP CRISPR Knockout Consensus Signatures
Set type: gene perturbation
Association: gene-gene associations by differential expression of gene A following perturbation of gene B
Measurement: gene expression by L1000 assay

Increased expression (249):
LGR5, MGP, ID1, SFTPB, CCP110, TGM2, MMP7, SVIL, TM4SF1, PCP4, HLA-DQA1, SERPINF1, C4BPA, DYNLL1, CFI, SFTPD, S100A2, ALOX5, A2M, WFDC2, LSM5, MET, MYH11, GNAS, DPYD,
SFTPA2, SCGB1A1, SIRT3, ARG2, CYP4B1, TSPYL5, RERE, LEF1, CSGALNACT1, AKR1C2, CPM, CFB, DHCR24, DAPK1, YTHDF1, PLN, PLBD1, TPSAB1, NDNF, FBLN1, NOTCH2, NIBAN1, ATP6V0E2, DPYSL3, LIMCH1,
SRPRA, LGALS13, PGC, AKR1C1, STK26, KIF20A, SQLE, PPP1R3C, TGFBR3, TNNC1, NKX2-1, LOC283683, INPP5A, TPPP3, CACNA2D2, ADGRL2, NELL2, SPINK1, NPY, COCH, CES1, EMP2, TIMP1, RTF1, SFTPC,
MSLN, CHI3L1, ASPN, C3, ANP32A, APOD, CYP2B6, PRKCA, FRY, MYO5C, C1RL, NBL1, MPZL2, SLC19A2, BAG2, NR2F1, NCAPD3, CD302, STK38L, MECOM, SLIT2, OLFM4, RPS4Y1, EIF1AY, PDGFC,
FGG, BIN1, PLA2G2A, POLR2L, PLS1, NINJ2, OIP5, SMAD7, EPHX1, SYNM, APLP2, HS2ST1, CD320, EFEMP1, SFRP4, ITGBL1, ALB, EPAS1, ACAD8, AKR1C3, ATAD2, SKP2, MPHOSPH9, TSPAN8, KLHL41,
DUOX2, TRAPPC3, TXNDC9, MDFIC, NMU, TRIP13, LAPTM4B, CIT, ACSL5, KCTD14, CELF2, PTP4A2, PPL, FAM171A1, PLS3, CASP10, FADS1, PPM1H, YBX3, PDLIM3, CKM, PTGIS, CEP70, MFAP4, MAOA,
CTSE, ZNF106, ANGEL2, ALDH1A1, ATP2A2, ALDH1A2, DMBT1, IFT57, MAGED1, DHRS2, LMO3, MEIS2, SUB1, HGSNAT, ACTA1, MTRR, STC1, ELN, SAA4, NELFCD, SLC35E3, CTSH, PPP4R1, TGOLN2, ATP1A2,
HOXA5, CYP1B1, TSPYL1, FHL1, KDM5D, ELP1, LRIG1, MS4A4A, CHD7, IGFBP1, PDE4A, NAV2, SMCHD1, GPD1L, NUP160, CPB1, TMPRSS2, CCR2, MNAT1, DES, PLEKHB1, PRKDC, RNF41, COL14A1, LAMP2,
GIMAP6, S100A4, AXL, NPC2, NUP107, CHRDL1, TFPI, CEACAM5, C5orf22, GATA2, REV1, MRGBP, DNMBP, IMPA2, HNRNPUL1, PAFAH1B1, JCHAIN, CDC7, GNE, GLS, PMP22, PRR16, PKIA, PPM1B, COBLL1,
FCER1G, ACAA1, KIF14, MBIP, ACP3, SC5D, ZBTB18, PMEPA1, GLUL, KYNU, NIPSNAP2, KANK2, CCN2, AHR, IVD, BMI1, TSPYL4, CRTC3, BTG2, POLR2D, HMGN3, APPL1, TNNC2, MAGEF1

Decreased expression (250):
CA2, ISG15, IFI27, IFI6, SCGB2A2, MX1, H2AC6, BAMBI, IFIT1, AKAP12, PPBP, STK10, ASS1, ACKR3, ADM, GRB7, MMP9, CAMK2N1, EIF5A, CLU, TUBB2A, IFI44L, TFF1, NPIPB3, F2RL1,
HAL, BTG1, HBD, ITM2C, MAP7, NRCAM, KLF6, PCK1, CXCL12, INHBB, CLDN7, SAT1, GPR137B, DMTF1, CDKN1A, PTHLH, H2BC5, PCNA, ISG20, EIF2S3, SLC1A1, BCL2A1, HILPDA, HSPB1, VCAM1,
IFIT3, IFI44, GJA1, IER5, HSD11B2, CHGB, CD36, EDN1, NT5E, ATF3, FSCN1, HOMER3, RCAN1, DNAJB9, IRF7, SLC26A3, MPO, AK4, NLRP2, PEG3, ARG1, ABCG2, DUSP5, CDK14, ATG3,
S100P, TIMM9, GUCY2C, SSR3, S100A14, KRT23, ETFB, ZNF83, IER2, SH3YL1, CD58, TXNIP, DAXX, RSAD2, HMGCS2, MARCKS, TFRC, GSTZ1, LINC00623, MVP, MREG, CXCL13, CUTA, PRKACB, UBE2L6,
CST7, CXCL8, H2AC25, IGFBP2, ZMAT3, GALNT6, S100A7, TRIB3, NAB1, ERAP2, CSTA, ERP44, ATOX1, HERC5, HERC6, S100A9, H1-2, TPM4, TEX10, LASP1, PLK1, MAP1LC3B, CLC, MMD, MGLL,
DNASE1L3, LRRN3, DEFA4, L1CAM, GUK1, SPINT2, LIMA1, ETHE1, JUNB, GUSBP3, STX7, CALML5, RAB11FIP1, PRG2, SLC12A2, GAL, RGS10, SP110, TSPAN13, EIF4EBP1, GALNT3, CLDN8, PF4, ABHD5, ZNHIT1,
IVNS1ABP, GBA3, RIGI, TSC22D1, FMO1, SLC2A1, SLC25A46, CKS2, TRIM16, DDX60, CNTN1, HNRNPL, SCGB1D2, NQO2, TKTL1, CORO1C, RMND1, CFDP1, RRAGD, MXI1, AOC1, RGS3, PTP4A1, MARCKSL1, CALD1,
PTPRZ1, SCAND1, STOM, SLC6A8, CIAO3, ITGB4, CREM, ENOPH1, CLTB, GPR37, NDUFB5, CHMP5, THBS2, VNN2, MAPT, KLK5, MUC2, CD83, ZNF331, DNAJC12, HSPA2, PHLDA1, RNF125, RTN2, GYPC,
YPEL5, F2R, UGCG, OGA, GSDMB, AHSP, CRK, IFT20, EPHA1, STX8, ANO10, CELSR2, SPATA2L, SURF1, AREG, ATP2A3, BUD31, CA12, FTH1, EIF3G, IFIH1, MCUR1, GCH1, ACOT7, THY1,
COLEC11, BBOX1, PALLD, CEACAM1, SPINK2, COL7A1, TESK1, UFM1, MGST3, ALAS2, PLEK, ADAM12, REX1BD, IL1RN, GTF2H3, SLC17A5, SLC4A1, PSMB9, IGFBP4, ZNF586, PLA2G4C, ZYX, UGT2B15, CTSG, WIPI1

Gene set: CDK17
cyclin-dependent kinase 17. The protein encoded by this gene belongs to the cdc2/cdkx subfamily of the ser/thr family of protein kinases. It has similarity to a rat protein that is thought to play a role in terminally differentiated neurons. Alternatively spliced transcript variants encoding different isoforms have been found. [provided by RefSeq, Jul 2010] (NCBI Entrez Gene Database, 5128)
Link: https://ncbi.nlm.nih.gov/gene/5128
